# BRD-A24396574_celastrol_BT20_24_h_1.11_um

Organism: Homo sapiens
Source: Harmonizome dataset LINCS L1000 CMAP Signatures of Differentially Expressed Genes for Small Molecules
Set type: small molecule perturbation
Association: gene-small molecule associations by differential expression of gene following small molecule perturbation
Measurement: gene expression by L1000 assay

Increased expression (238):
1060P11.3, ABHD4, AIM2, AKR1C2, ARC, ARCN1, ARF4, ARHGEF2, ARIH1, ARMCX3, ASNS, ATF3, ATF4, ATP6V0B, ATP6V1C1, BACH1, BAG3, BCAT1, BCL2A1, BCL6, BRD2, BTG1, BTG3, CACYBP, CARS1,
CBLB, CCDC59, CCL18, CCL20, CCNL1, CD55, CDKN1A, CEBPA, CEBPG, CEMIP, CHAC1, CHI3L1, CHIC2, CHORDC1, COCH, COL3A1, COL6A1, COL6A2, COL6A3, COQ10B, CREM, CSRP2, CTH, CXCL1, CXCL13,
CXCL8, CXCR4, CYLD, CYTIP, DDIT3, DDIT4, DDX10, DNAJA1, DNAJB1, DNAJB9, DNAJC3, DUSP1, DUSP2, DUSP5, DUSP6, EGR1, EIF2AK3, EIF5, ELL2, EMX2, FABP5, FAM53C, FASTKD5, FCGR3B, FEM1C,
FOS, FOSL1, FOSL2, FOXO4, FRS2, GABARAPL1, GADD45A, GADD45B, GADD45G, GARS1, GDF15, GEM, GFPT1, GLRX, GNPDA1, GOLT1B, GPX7, GTF2B, HBEGF, HDGFL3, HERPUD1, HMOX1, HSP90AB1, HSPA13, HSPA1A,
HSPA5, HSPA6, HSPA8, HSPB8, HSPD1, HSPE1, HSPH1, ICAM1, ID2, IDS, IER3, IFRD1, IL1R2, IL6, INHBA, IRF7, ISG20, JMJD1C, JMJD6, JUN, JUNB, JUND, KCMF1, KDM3A, KDM5A,
KEAP1, KLF10, KLF4, KLHL24, KPNA4, LDLR, LIF, MAFF, MAP1LC3B, ME1, MED17, MIR22HG, MMP1, MMP10, MMP3, MT1M, MYO10, NEU1, NFIL3, NKX3-1, NPC1, NR4A1, NR4A2, NR4A3, NRBF2,
NUP58, NUPR1, NXF1, ODC1, OSER1, P4HA2, PCSK6, PELO, PHLDA1, PIGA, PLAUR, PLIN2, PMAIP1, PNP, PPP1R15A, PPP1R2, PRNP, PTX3, RAB9A, RAE1, RB1CC1, RGCC, RGS1, RGS16, RGS2,
RHOB, RIOK3, RIT1, RLF, RND1, RNMT, RRAGD, RSRC2, RUNX3, RYBP, S100P, SAR1A, SAT1, SEC24A, SERINC1, SERP1, SERPINF1, SERPINH1, SIK1, SIK3, SLC2A3, SLC39A14, SLC7A11, SLCO4A1, SMCO4,
SNAPC1, SOCS3, SPAG9, SPATA2, SPRY2, SQSTM1, SRP19, ST3GAL1, STC2, STK17A, STK17B, STK38L, STX3, TAF7, TCEAL9, THBD, TIMP3, TMEM158, TNFAIP3, TNFAIP6, TSC22D1, TSPYL2, TUBB2A, TUFT1, TXNL4B,
UBE2B, UBXN7, VEGFA, WDR45, WIF1, XBP1, YRDC, ZBTB10, ZC3H15, ZMYM5, ZNF165, ZNF394, ZNF473

Decreased expression (175):
ABLIM1, ADAM10, ADD3, ADGRG6, ADH1B, AHNAK, ALCAM, ANXA3, ARHGAP29, ASF1B, ASPM, AURKA, BIRC5, BUB1, C2CD2, CALD1, CAMK2N1, CAV1, CAV2, CCNA2, CCNB1, CCNB2, CCNF, CD24, CDC20,
CDC25B, CDCA3, CDCA8, CDK1, CDKN3, CENPA, CENPE, CENPF, CENPU, CEP55, CILP, CLIC3, CPS1, CRABP2, DAG1, DAPK1, DHRS1, DIP2C, DKK3, DLGAP5, DMD, DPYD, EFEMP1, ENO1, ERAP2,
ERBB2, ERLIN1, ESPL1, F3, FARP1, FCGBP, FHL1, FKBP1B, FMO1, FOXM1, GABRP, GAS1, GATM, GINS1, GLDC, GNG11, GPD1L, GTSE1, H4C3, HADH, HELLS, HMMR, HNRNPD, ICMT, IDH1,
IFRD2, IGF1R, IGFBP5, IGSF3, ITGA3, ITGB5, JCHAIN, KIF11, KIF14, KIF15, KIF18B, KIF20A, KIF23, KIF4A, KIFBP, LAMB1, LAPTM4B, LEPR, LGALS3BP, LMNB2, LPL, MAL, MARCKS, MATN2, MELK,
MID1, MKI67, MRTFB, MTHFD1, MYBL1, MYOF, NADK, NAV2, NCAPG2, NEK2, NFIB, NIPSNAP2, NQO1, NR2F1, NR2F2, NUCKS1, NUP85, NUSAP1, OPN3, PBK, PBX1, PCCB, PCLAF, PDGFD, PDHB,
PGRMC2, PIK3C2B, PLK1, PLS1, PPL, PRC1, PRKAR2B, PRKCD, PTGS1, PTTG1, RAB31, RACGAP1, RARRES1, RECK, RNPEP, RRM2, RUVBL1, S100A8, SCNN1A, SDC1, SEPHS1, SFRP1, SLC16A3, SMARCE1, SPARC,
STMN1, SUCLG2, TACC3, TCF3, TFAP2A, TFPI2, TIA1, TKT, TMPO, TMT1A, TNS3, TOP2A, TP53, TPM1, TPX2, TRIM14, TRIP13, TROAP, TYMS, UCHL1, VGLL1, VTCN1, YKT6, ZNF185, ZWINT
